Set: Macrophage Genes Up-Regulated After Activation PMID15579277
Species: Mus musculus
Database: Enrichr library HDSigDB Mouse 2021
Study: PMID:15579277
Set type: gene signatures collected for Huntington's disease research
Resource: https://www.hdinhd.org/

Genes (622):
Ralgapb Rhoh Ptov1 Anapc15-ps Dnajc4 Ccl7 Kl Mmp20 Crisp4 Ptpn7 Ptpn22 Mapk10 Gml2 Guca1b Bop1 Mrc1 Gcg Hras Epm2aip1 Rpe65 Adgrb3 Zmym4 Sftpb Cyp11b2 Ascc3
Art3 Neat1 Il10ra H4c2 Slc9a3 Khsrp Skil Gbx1 Apex1 Map3k8 Dusp6 Ncf4 Msh6 Plcb1 Epo Bicc1 Dipk1a Abcc3 Stat5b Atg4b Mapk14 Amd1 Cdr1 Rassf8 Igkc
Ids S100a8 Rxrg Abcc9 Lcn2 Lilra5 Dctn5 Cdk10 Map3k13 Mdfi Dusp7 Slc25a10 Itch Rapgef4 Trpa1 Htr2a Aggf1 Rsrp1 Thbs2 Eya3 Ldb2 Cdc45 Snrk Plaur F5
Hgd Prss16 Phlpp1 Hnrnpab Ppfibp1 Gatm Tmed3 Vdr Tacstd2 Idh3b Nfyc Lsm12 Ankrd1 Tpgs2 Wscd2 Taf13 Brca2 Wnt8b Rab40c Il2 Cox7a1 Uckl1 Ppp2r1b Ifnar2 Tnfrsf9
Ret Gak Ckmt2 Mknk2 Epb42 Il1r2 B3galt4 Adam12 Slc23a2 Elavl1 Fyn Hk3 Uros Pla2g4a Necab2 F3 Ank3 Skap2 Snrpd1 Alox5 Crlf1 Cd163 Pdgfra Dlst Scg2
Wipf1 Hyal1 Atrnl1 Sf3b2 Ppp2r5b Fam110b Foxi1 Ranbp9 Prpf6 Muc5ac Npy5r Myh11 Slc16a7 Lmo1 Slc37a4 Bola2 Hyal2 Pias2 Pfkm Bud23 Prps1 Gata1 Pip4k2a H4c14 Polr1c
Brd4 Rrp12 Cep131 Plod2 Ifna14 Myh10 Olr1 Lrrtm2 Slc15a1 Kcnmb1 Ldha Itga9 Aldh1a2 Med6 H2ac23 Nr1d2 Cetn3 Rho Fmo5 St3gal6 Adam22 Cenps Abl2 Gpr37 Ldlr
Dffa Cfhr4 Ankrd26 Clic5 Gtf2a1 Ddx21 Erp44 Ccn1 Cyp1b1 Rnase1 Top2a Junb Hs6st1 Ccl11 Il24 Drg1 Dpys Tshb Huwe1 Gata2 Cdh17 Pde6c Cd79a Pkn2 Pamr1
Mrpl19 Pvalb Rnd1 F10 Mmp13 Cpsf6 Crp Ifih1 Card10 Cldn3 Dmc1 Nadk Gucy1a1 Dpp4 Cd2ap Isg15 Rb1 Bid Crkl Apoh Arf6 Pax4 Brdt Fat1 Igfbp5
Fos Mx2 Irs2 Anxa3 Khk Vapb Cldn9 Eya2 Cd300c Tgfbi Stum Lmnb1 Lepr Ttf1 Pou3f1 Muc2 Hes2 Cyld F9 Magea6 Psmd13 Frat2 Cfap20 Chrna4 Strn3
Prrc2c Foxa1 Olfm4 Pms2 Umps Eloa Htr7 Afm Irf4 Kcnd2 Dcaf4 Chd1l Ppp2r3a Thoc1 Pi15 Ccl4 Pdha2 Tbr1 Kng2 Pitx2 Vbp1 Hap1 Slc16a3 Fn1 Smap1
Peg3 Myf5 Rab3gap1 Rab11fip2 Arhgef17 Abraxas2 Slco2b1 Jam3 Smarcb1 Scarb1 Gp5 Pyy Btrc Ntng1 Adcy2 Tnfrsf8 Taf2 Magea9 Reck Hmgcr Smarcc1 Sox30 Rtn1 Nedd4 Dbf4
Cxcl5 Cdh8 Hlcs Ighg1 Thrb Ocrl Fars2 Fdps Rfxap Flt1 Slc11a1 Ccr4 Slc31a2 Nr4a2 Guca2a Capn5 Rgr Pard3 Wee1 Fut2b Dio1 Pin4 Sc5d Insr Oca2
Pkmyt1 Kcnip4 Snrpc H2ac12 Col11a2 Adora3 Dzip3 Msmo1 Il13ra2 Ltb Trim9 Cldn8 Fgl2 Scaf8 Dct Sp100 Stk17b Gzma Pth1r Gabra5 Dst Klk1b3 Gbx2 Runx3 Gpr135
Tcf3 Nrgn Hspa4l Gspt1 Sfrp1 Ccl8 Pik3c2g Chrna2 S100a9 Mtus2 Pard6b Lyn Kcnj15 Tnfrsf4 Etv1 Ccl2 Sf3b3 Tfe3 Leprot Map2k4 Fap C1qb Spag6l Col13a1 Hmx1
Gpsm2 Chm Ints9 Ttbk2 Clock Vgll1 Ssbp1 Col4a6 Septin6 Map1a Comp Crh Hgf Mad2l1 Hoxd1 Calca Taf12 Npr3 Rela Kat8 Pik3r4 Nfrkb Ifnar1 Xylb Maoa
Nfkb2 Nell1 Spc25 Flad1 Ddr2 Runx2 Sp4 Hao1 Wdr73 Insig1 Tnfsf11 Arg2 Sort1 Nup210 Mlana Pcdh9 Erbb3 Mstn Atxn7l3b Pak5 St6gal1 Lpin1 Bcap29 Rab22a Irs1
Limk2 F2rl1 Mapk8 Snrpn Stbd1 Plekhb2 Utf1 Lrp8 Rln1 Cdh12 Mrpl12 H2ac4 Snx29 Ppbp Akap4 Cux2 Il7r Ptafr Samd14 Syne2 Muc1 Rab28 Rfc2 H2ac13 Tpm2
Tfpi2 Slc39a8 Paip1 Pofut1 Cep104 Tac1 Mmp7 Rasgrp3 Cgref1 Camk2g Rbpms Cdk11b Naaladl1 Abcc10 Cxcl13 Ptger3 Anp32e Gabpb1 Slc10a2 Vegfa Esrra Snn Apof Terf2 Ppid
Myom1 Myl4 Aoc2 Pdha1 Trpv6 Tshr Coro1a Cfi Elp4 Dlg1 B4galt6 Clcc1 Col6a2 Entpd5 Ramp2 Polr2j Cx3cl1 Scg5 Fam149a Adipoq Bcl2l2 Cfhr1 Glmn Cd300a Traf2
Gpr183 Prkca Med21 Yju2 Cd180 Gpkow Ik Gins1 Pde6a Ghrhr Nr3c1 Olfml2b Gstt2 Pex1 Camk1 Fscn2 Coro2a Lrrd1 Phlda1 Tspan2 Matn3 Dmd Elavl2 Krr1 Cdkn2d
Zkscan5 Ptprm Nr0b2 Vil1 Meis1 Tat Mapk9 Srpx2 Mttp Tmem147 Ptpn2 Scaper Tmpo Megf8 Uck2 Rad23a Crhbp Smad7 Hbegf Gas2 Cdkn3 Vamp5 Adam21 Ndn Tspyl2
Paqr3 Rpia Psmc3 Mmp12 Runx1t1 Apoa1 Bub1 Ncf1 Etv5 Cdc5lrt1 Id1 R3hcc1l Cox6b1 Nos1 Bcr Ntrk3 Tuba4a Frat1 Mir15a Ano3 Prrc1 Alox5ap Endod1 Nfatc4 Pclaf
H4c6 Pop5 Ocm Las1l Mogs Dhcr24 Rad23b Hs2st1 Ndufs7 Hdgfl3 Apobec2 Dync1li2 Tfeb Fads1 Cnp Ifi35 Timp1 Mrps12 Fubp1 Fah Gch1 Fgfr1 Olig2 Fgfr3 Tgm2
Tusc3 Nme1 Prop1 Sptbn1 Smc1a Abcc2 Chml Efnb2 Fam47e Sel1l2 Pdia4 Hapln1 Aurkb Sbno2 Pcdh7 Atp8a1 Ighm Pnpla6 Acrv1 Tubb4a Asb4 Hnf4a
